Levobupivacaine (hydrochloride)_AsPC-1
Homo sapiens, Harmonizome dataset Tahoe Therapeutics Tahoe 100M Perturbation Atlas

Levobupivacaine (hydrochloride) perturbation in AsPC-1 cell line (Tahoe Therapeutics)

Set type: drug perturbation
Association: gene-drug perturbation associations by differential expression of gene following drug perturbation
Measurement: gene expression by RNA-seq

Increased expression (100):
SMURF1, EZR, FLNB, BAIAP2L1, ARPC1B, PLEC, PABPC1, EEF2, FTH1, IGFBP3, RACK1, TAX1BP1, VIM, PRRC2C, DSPP, MYH9, NDRG1, MBOAT2, TPM3, ITGB1, POTEF, EEF1A1, GPRC5A, APLP2, LAMB3,
PCBP2, KIF5B, CD59, ACTG1, HNRNPA1, TMBIM6, LRRFIP1, FAM107B, SF3B1, KCMF1, S100A6, ESYT2, CAPRIN2, ADAM9, TRA2A, RABGEF1, B2M, RPL26, LOC112694756, TPT1, RBM39, PARD3, OPTN, SPTBN1, TMSB4X,
PPP1R15A, ITGA6, HNRNPU, FGD4, RPS12, RB1CC1, MCL1, UBC, RPL36A, NCOR2, CUL3, RPS4X, LAMC2, SLMAP, ZFC3H1, NIBAN2, KRT8, IGF2BP2, GOLGA4, ARRDC3, RPL30, HSP90B1, FGD6, RSRC2, CTNNA1,
OGA, MPRIP, NACA, THOC2, RALGPS2, SEC31A, EIF3A, NPM1, ZNF292, DNAJC5, RPL23, ANXA5, YTHDC1, RPS3, PPFIA1, KRT18, KLK10, RAB1A, HNRNPA2B1, SBNO1, HSPA8, MATR3, TSC22D2, ABTB2, KIF2A

Decreased expression (100):
EGFR, CD55, DDX60L, VCAN, ITGA2, SLC35F3, MAML2, GAPDH, FNDC3B, PTPRR, AKAP12, LMO7, GULP1, F3, DIAPH2, LAMA4, HMGA2, RIGI, NPSR1, PRSS3, ANXA2, RASAL2, DCBLD2, PDE4D, OSBPL3,
EHBP1, PRELID2, SLC20A1, LPGAT1, ARHGAP42, DOCK5, MX1, SERINC5, INPP4B, ANKIB1, IFI16, PLA2R1, SAMD9, AGAP1, FOXP2, FERMT1, DSG2, ANTXR2, AKAP13, ASPH, FOXO1, STAT1, TNRC18, NBEAL1, RABGAP1L,
ZBTB20, TXNIP, EPB41L2, TRRAP, BRIP1, MIB1, CHST11, PHLDA1, ACTN4, HERC4, SNRK, SLC5A3, FUT8, PTBP3, CYB5B, CDK13, ASAP1, ITGB8, SEMA3C, MYOF, THSD4, RAD51B, PARP14, DUSP6, DHRS9,
GREB1L, SKAP2, NAMPT, LPP, SLC22A3, BMAL2, CD2AP, ZEB1, ASAP2, H1-0, CORO1C, LPIN2, SMURF2, FAM3C, VPS13B, ITGB4, TMSB10, DDX60, CEACAM6, RHEB, ROCK2, IMMP2L, S100A4, AHNAK, SDC4
